Organism: Homo sapiens
Source: Enrichr library L1000 Kinase and GPCR Perturbations
Set type: genes differentially expressed after knockdown, knockout, mutation or overexpression of the named gene
Resource: https://clue.io/

Up-regulated or higher (300):
ABCB8 ABCC9 ACLY ACRV1 ADAMTS8 ADARB2 ADCY6 ADGRA3 AFG2B ALAD ALOX5 ALPP ANKRD1 ANKRD6 APOBEC1 ARHGEF4 ARL3 ASIC3 ASMTL-AS1 ATF7IP ATP4A AVPR1A BCKDHB BFSP2 BOLA1
BORA BRSK2 BST2 BTN3A2 BTRC C6 CABP2 CABYR CAMSAP1 CAPRIN2 CASP8AP2 CBARP CCAR2 CCL25 CCNC CCNE2 CCNL2 CCP110 CCR10 CDC14B CDK19 CDKL2 CDKN2D CDX4 CEND1
CENPO CEP192 CETN3 CHAF1A CHUK CNNM2 CNTRL COL6A3 COLEC12 COQ7 CREBZF CRISPLD2 CRYAB CSN1S1 CSN2 CSN3 CTBP2 CUX2 CYP7B1 DAB1 DBF4 DHRS1 DLL3 DNAAF1 DNAJC24
DPY19L2P2 DSG2 DSN1 DTNB DYRK1A ECM2 EDRF1 EFR3B EI24 EID1 ELOB ELOVL6 EPHA3 EPS15L1 ERCC3 ERI2 ERO1A ESRRB F9 FAABTP FAM114A1 FAM124B FAM3A FAM86B1 FARP2
FBXW2 FGD2 FHL5 FNDC4 FOCAD FOLH1 FUBP1 GALK2 GCC2 GDF10 GIPR GLE1 GNAT2 GNAZ GOLGA8H GP9 GPR161 GSG1 GSS GSTT1 GTF2H2B GUCA1A H1-1 H2AC18 H3C6
HACD2 HINFP HK1 HNRNPH2 HNRNPM HOXA10 HPX HRAS HSP90AA1 HSP90B1 IL1A IL33R INCENP INPP5J IRX5 ITGBL1 KAT2B KCNA6 KCNAB3 KCNC4 KCNJ9 KCNQ2 KDM3B KDM4D KIF3C
KIF5C KLHL7 LALBA LCAT LCMT1 LCMT2 LOC100129250 LOC100134713 LRRC36 LSM14B LYZL6 MAG MAGI2 MAL MAN1A2 MAP3K5 MAPK4 MCAM MEFV MGA MGST2 MIP MKRN2 MLNR MPIG6B
MRPL3 MYT1 NBPF10 NCK2 NEUROG2 NFKB2 NKX2-8 NPR3 NSD3 NTHL1 NUCB2 OARD1 ODF2 OR10C1 OR2H1 ORC4 OTOF P3H3 PART1 PCDHGA9 PDP1 PGM3 PHF21A PHLDA3 PIDD1
PITPNM3 PITX1 PLA2G2D PLAC8 PLIN1 PPARD PPP1R2C PPP1R37 PRAMEF12 PRPF18 PRPSAP1 PRR11 PSMC6 PTEN PUM3 QTGAL RAB29 RAB6A RABEP1 RAC1 RAP2B RAPGEFL1 RARB RASAL2 RASGRF1
RBBP6 RBP4 RDH11 RECK RFX1 RFX7 RIGI RNASEH2A ROR1 RPGR RPL13 RPL27A RPL39L RPS15 RPS2 RUFY3 SAFB SCFD1 SCNN1B SCNN1D SDHD SEC14L1 SERPINA6 SIRT3 SLC16A3
SLC35E2A SLC39A1 SMC6 SNRNP200 SNTB2 SOS1 SSX5 STAM STX7 SYNGR3 TAF4 TAF7 TAF9B TASOR2 TBL1Y TFDP1 TICAM1 TIMP4 TJP3 TLX3 TMCO1 TNNI3 TNXB TP73 TPBG
TRADD TRAIP TRIM44 TRIP13 TRIP4 TRMT13 TTLL5 UBA1 UBE2C UFL1 USP11 USP34 USP9X WAPL WDR83OS WEE1 WNT1 WNT11 ZBTB44 ZC3H7A ZIC4 ZNF14 ZNF177 ZNF614 ZSCAN26

Down-regulated or lower (300):
ACOT13, ADAM22, ADAM9, ADRA1A, AGGF1, AGPAT3, AKAP5, AMBN, AMH, ARC, ASB7, ASCC1, ASPSCR1, ATF7, ATG16L1, ATP7B, ATXN3, B9D2, BAZ2A, BFSP1, BORCS8, BTN2A2, C9ORF38, CA6, CADPS,
CAPN9, CATSPERB, CCDC134, CCDC30, CCDC88C, CCL1, CCNB1, CCNT1, CD247, CD300C, CD5L, CDH12, CDH9, CELSR1, CETP, CFAP70, CHRNB3, CHRNE, CIT, CLBA1, CLN6, CNKSR2, CNOT8, COL5A3, COPS8,
CPLX2, CR1, CRYBA2, CRYGC, CSF2, CT55, CWH43, CYP3A43, DCAF11, DDX23, DIABLO, DIAPH2-AS1, DNAAF5, DNMT3L, DTX2, EEF1G, ELOA2, EPB41L1, EPB41L5, EPHA5, ERCC1, F10, FBXW10B, FCHSD2, FKBP1A,
FLJ20712, FOXP3, FRMPD1, FUT7, FXYD6, G6PC2, GAN, GATD3, GEMIN8, GFM1, GID4, GMEB1, GNL2, GORASP2, GPATCH4, GPR22, GRAP, GRIK1, GRIK2, GRN, H2BC12, HABP4, HAUS4, HBEGF, HCRTR1,
HMGB1, HMGXB3, HNRNPA1, HOXA7, HSD3B2, HSPA1L, HTR1E, HTR7, HUNK, IAPP, ICA1, ICE1, ICOSLG, IDUA, IFNA4, IFT27, IGH, IL9, IMPG1, IMPG2, INSRR, IRF3, KCNQ1DN, KLK15, KLK2,
LAMTOR5, LARGE1, LHX5, LINC01558, LOC100130331, LOC157562, LOC400084, LPA, LPAL2, LPCAT4, LRAT, LRP10, LRP6, LUC7L2, MAGEB4, MAGEC3, MAIP1, MATN1, MC3R, MDH2, MEF2A, MIEF1, MKRN7P, MLLT10, MMP7,
MRPL2, MRPL46, MTERF1, MYH15, MYO7B, NAA15, NBAS, NBN, NCLN, NDE1, NDST4, NDUFA9, NDUFAF5, NFX1, NGB, NPTX2, OLFM4, OPN1SW, OPRL1, OR3A1, OR3A3, OR7E24, OSBP, OSM, P3H1,
PATJ, PAWR, PAX3, PBXIP1, PCDHGA11, PDS5B, PEX14, PIK3C2G, PIK3R5, PKD2L2, PLA2G5, PLEKHA5, PLPPR2, POU2F3, PP14571, PPARA, PPP1R10, PPP1R12B, PRDM16, PRDM9, PRR3, PRX, PSG11, PSMC5, PSMG2,
PXMP4, QPCTL, R3HCC1L, RAB7A, RAPSN, RBM12B-AS1, RBMY2FP, RCC1L, RHAG, RIPK4, RMDN3, RNF40, RPE65, RPL12, RPL21, RPL23A, RPL32, RPL41, RPL7A, RPLP0, RPS12, RPS13, RPS18, RPS23, RPS3,
RRAGB, RRH, RTF1, RTL8A, RUNX2, RUSC2, RYR3, S100A5, SDF2, SDK2, SERPINF2, SHB, SIM1, SLC12A3, SLC12A4, SLC12A9, SLC18A1, SLC18A2, SLC25A14, SLC66A2, SLCO1A2, SLIT3, SMG9, SNIP1, SNU13,
SOCS3, SP3P, SRD5A1, SSTR5, SSX2IP, STAMBPL1, STARD7, STC2, SUOX, TARBP2, TAS2R4, TBC1D29P, TBC1D5, TBX4, TCP10L3, TDRD1, TEX261, THEM6, THPO, TNFRSF21, TNFRSF4, TNFSF12, TP53BP2, TRIM48, TRIT1,
TRMT9B, TTLL4, TUBGCP5, TWF1, TYK2, UBASH3A, UGGT2, UGT2A3, USP19, USP6NL, VAC14, VPS13B, WBP11, WRNIP1, YIPF3, YPEL1, ZFP36L1, ZNF180, ZNF208, ZNF225, ZNF3, ZNF35, ZNF440, ZNF446, ZXDB

Gene list: GPR84 knockdown 96h HCC515
